# RP11-85K15.2-ASO_G0258704_09-DEGs

Organism: Homo sapiens
Source: Enrichr library FANTOM6 lncRNA KD DEGs
Set type: genes differentially expressed after knockdown, knockout, mutation or overexpression of the named gene
Resource: https://fantom.gsc.riken.jp/6/

Down-regulated or lower (19):
NAV2, ARHGAP22, MEMO1, C9orf40, PRH1-TAS2R14, C1RL-AS1, LINC01372, CNIH3, ST3GAL3, CCDC57, AGAP1, ADAMTS2, PRR4, TAX1BP3, USP54, PLCB4, ENOSF1, RPS6KB2, SNHG12
